Organism: Homo sapiens
Source: Harmonizome dataset DeepCoverMOA Drug Mechanisms of Action
Set type: drug perturbation
Association: gene-small molecule associations by differential expression of gene following small molecule perturbation
Measurement: protein expression by mass spectrometry

High expression (99):
DNAH1, VPS26B, CCDC43, BNIP2, OSCP1, MMACHC, ZBTB44, TMEM219, STK33, LYST, DCHS1, ARG2, DNAJC14, WIPI1, ZNF669, ZNF397, ZCCHC10, BDNF, WSB1, HNF4A, GCH1, HSP90AA4P, ZNF35, POLR1H, RETREG2,
NAA38, PEX7, TCEA2, XDH, HMGCR, CELSR1, ZNF655, SAAL1, NDFIP1, ATP6V1G1, PPCDC, TMEM120A, NBR1, NLGN2, PUS10, RNF139, WDR47, WDR89, FYRD1, MAGEA12, INVS, RAP1B, KMT2C, PRKCZ, FGD1,
EWSR1, ANKRD39, TTC31, SMARCD3, DNAH5, ZNF888, ANAPC11, LRRC8D, ZNF711, BRK1, DPYSL2, TTC8, AGFG1, HNRNPA1, SVBP, CPOX, PPP4C, CCND3, INO80D, MARK4, RHOC, F5, C2orf69, CCPG1, SUPT7L,
ZMYND19, NT5C3B, CCND1, SELENOT, IER3IP1, MFHAS1, SLC16A7, ACIN1, RPL30, PLEKHM1, AP5S1, CLASP2, RBKS, ZDHHC6, PIM1, MCTP2, BLOC1S4, ZNF236, RFWD3, ACTR1B, TMEM41A, USP46, AZGP1, AMD1

Low expression (100):
- CELSR3 (cadherin EGF LAG seven-pass G-type receptor 3)
- SBSN (suprabasin)
- DST (dystonin)
- CEBPA (CCAAT enhancer binding protein alpha)
- HSBP1 (heat shock factor binding protein 1)
- YPEL5 (yippee like 5)
- SETD9 (SET domain containing 9)
- FBXL15 (F-box and leucine rich repeat protein 15)
- RHOQ (ras homolog family member Q)
- CUX2 (cut like homeobox 2)
- ZNF544 (zinc finger protein 544)
- CHST3 (carbohydrate sulfotransferase 3)
- ZNF114 (zinc finger protein 114)
- NME6 (NME/NM23 nucleoside diphosphate kinase 6)
- ITGB5 (integrin subunit beta 5)
- GAPDH (glyceraldehyde-3-phosphate dehydrogenase)
- NR1D2 (nuclear receptor subfamily 1 group D member 2)
- SEPSECS (Sep (O-phosphoserine) tRNA:Sec (selenocysteine) tRNA synthase)
- TAB3 (TGF-beta activated kinase 1 (MAP3K7) binding protein 3)
- TLR3 (toll like receptor 3)
- PLEKHG1 (pleckstrin homology and RhoGEF domain containing G1)
- CHST12 (carbohydrate sulfotransferase 12)
- ADCK1 (aarF domain containing kinase 1)
- TNS2 (tensin 2)
- SAT2 (spermidine/spermine N1-acetyltransferase family member 2)
- ANKRD13D (ankyrin repeat domain 13D)
- ZNF160 (zinc finger protein 160)
- F13A1 (coagulation factor XIII A chain)
- NDEL1 (nudE neurodevelopment protein 1 like 1)
- PJA1 (praja ring finger ubiquitin ligase 1)
- SLC1A1 (solute carrier family 1 member 1)
- PCLO (piccolo presynaptic cytomatrix protein)
- TRNP1 (TMF1 regulated nuclear protein 1)
- ANKRD12 (ankyrin repeat domain 12)
- NFKBIE (NFKB inhibitor epsilon)
- NOTCH3 (notch receptor 3)
- TRIM3 (tripartite motif containing 3)
- MCOLN3 (mucolipin TRP cation channel 3)
- TLL2 (tolloid like 2)
- COX10 (cytochrome c oxidase assembly factor heme A:farnesyltransferase COX10)
- CCNDBP1 (cyclin D1 binding protein 1)
- TYRO3 (TYRO3 protein tyrosine kinase)
- RAB30 (RAB30, member RAS oncogene family)
- KIF27 (kinesin family member 27)
- BICRA (BRD4 interacting chromatin remodeling complex associated protein)
- PHC1 (polyhomeotic homolog 1)
- MATR3 (matrin 3)
- ACTBL2 (actin beta like 2)
- LAMA3 (laminin subunit alpha 3)
- NRM (nurim)
- ZFP36 (ZFP36 zinc finger CCCH-type)
- LAMA1 (laminin subunit alpha 1)
- PIEZO2 (piezo type mechanosensitive ion channel component 2)
- NCOA4 (nuclear receptor coactivator 4)
- STK17A (serine/threonine kinase 17a)
- SLC2A4RG (SLC2A4 regulator)
- TFAP2C (transcription factor AP-2 gamma)
- SDC1 (syndecan 1)
- GNPTG (N-acetylglucosamine-1-phosphate transferase subunit gamma)
- OTULINL (OTU deubiquitinase with linear linkage specificity like)
- DSE (dermatan sulfate epimerase)
- NDFIP2 (Nedd4 family interacting protein 2)
- LDB1 (LIM domain binding 1)
- ATG13 (autophagy related 13)
- COMMD7 (COMM domain containing 7)
- MYL3 (myosin light chain 3)
- SYBU (syntabulin)
- ETNK2 (ethanolamine kinase 2)
- DMWD (DM1 locus, WD repeat containing)
- ASTE1 (asteroid structure-specific endonuclease 1)
- SNAI1 (snail family transcriptional repressor 1)
- SCAI (suppressor of cancer cell invasion)
- SEMA3C (semaphorin 3C)
- DKK1 (dickkopf Wnt signaling pathway inhibitor 1)
- RPGR (retinitis pigmentosa GTPase regulator)
- DTNB (dystrobrevin beta)
- MYH15 (myosin heavy chain 15)
- ZNF324 (zinc finger protein 324)
- LRFN3 (leucine rich repeat and fibronectin type III domain containing 3)
- PLAU (plasminogen activator, urokinase)
- HAUS7 (HAUS augmin like complex subunit 7)
- GTF3C6 (general transcription factor IIIC subunit 6)
- USP27X (ubiquitin specific peptidase 27 X-linked)
- TNNC2 (troponin C2, fast skeletal type)
- ISL2 (ISL LIM homeobox 2)
- DENND4B (DENN domain containing 4B)
- ABHD5 (abhydrolase domain containing 5, lysophosphatidic acid acyltransferase)
- ZEB1 (zinc finger E-box binding homeobox 1)
- MT1X (metallothionein 1X)
- MCM9 (minichromosome maintenance 9 homologous recombination repair factor)
- UBE2W (ubiquitin conjugating enzyme E2 W)
- ARSD (arylsulfatase D)
- SIGIRR (single Ig and TIR domain containing)
- KALRN (kalirin RhoGEF kinase)
- CALHM2 (calcium homeostasis modulator family member 2)
- DNAH14 (dynein axonemal heavy chain 14)
- GLRX (glutaredoxin)
- ZFP64 (ZFP64 zinc finger protein)
- FBXW2 (F-box and WD repeat domain containing 2)
- DPP8 (dipeptidyl peptidase 8)

Gene set: INT-747
Link: https://pubchem.ncbi.nlm.nih.gov/compound/447715
